Organism: Homo sapiens
Source: Enrichr library LINCS L1000 Chem Pert
Set type: genes differentially expressed after treatment with a drug or compound
Resource: https://clue.io/

Up-regulated or higher (149):
HOMER2, MRPL24, DPT, TMEM230, GOLGA2, KCNJ1, EMC7, CFH, PHKA1, MKNK1, NOSIP, CYP3A43, RNH1, CARMIL1, ABCC10, CDHR1, EIF4B, MYO10, APMAP, USP6NL, ENPP1, MPC2, AMACR, COLGALT2, CCND2,
HTR5A, CSK, HUS1, CCL17, KLHL20, ADH5, BHLHE40, DKFZP434A062, BAHCC1, ITM2B, CDC14B, EPHA3, MARS1, HERPUD1, ATXN10, ADK, DKK3, DTL, WSB1, ATF4, CLU, DCX, NAP1L1, APOE, ATF1,
DTX2, ITPR1, RAD50, KIF18B, ACAA2, ALOX5AP, IFT122, CLDN7, ADCYAP1, DPM2, TMEM50A, CLN8, ESD, ADSL, OR2B2, CDK13, AFF1, ATN1, HNRNPH3, AGO2, ATP6V0A1, CEP68, CASP1, WASHC4, CREBL2,
NPAS1, LSM14A, KIAA0319, HUNK, COL4A3, HLA-DRA, LPAL2, MPZL1, ERLIN1, HAGH, HRC, YRDC, DIPK2B, FBXO9, DYNC1LI1, NALF2, ALDH1L1, GRK6, GAA, CLEC16A, FOXC2, CNMD, AQP7, GLUL, AAK1,
SYK, ANKRA2, ALDH3A1, ITGA4, ERG, GSTA3, SLC25A13, KCNMA1, DNTTIP2, BCL10, ATXN2L, APOC1, IGHM, CD63, ABCC5, H2BC8, AIRIM, NSUN7, HEMK1, AKAP13, USP15, TAF4, DLEC1, IGFALS, MIA2,
CEP76, PNMA2, NTRK2, PKP3, PKLR, DDB1, CNTNAP2, AGRN, CAPRIN1, CBX3, JPT2, CTBP1, AASS, TBC1D1, CD58, CDC42EP4, PPID, CPD, GPATCH1, BAP1, EDEM3, HNF4G, ENSA, ART1

Down-regulated or lower (98):
- ABHD2 (abhydrolase domain containing 2, acylglycerol lipase)
- ACKR1 (atypical chemokine receptor 1 (Duffy blood group))
- ACTB (actin beta)
- ADCK2 (aarF domain containing kinase 2)
- ADCY2 (adenylate cyclase 2)
- ADK (adenosine kinase)
- AFM (afamin)
- AGER (advanced glycosylation end-product specific receptor)
- AGK (acylglycerol kinase)
- APBB2 (amyloid beta precursor protein binding family B member 2)
- ARF1 (ARF GTPase 1)
- ARHGAP15 (Rho GTPase activating protein 15)
- ASS1 (argininosuccinate synthase 1)
- ATP2A3 (ATPase sarcoplasmic/endoplasmic reticulum Ca2+ transporting 3)
- ATP5F1C (ATP synthase F1 subunit gamma)
- BBS4 (Bardet-Biedl syndrome 4)
- BCAT1 (branched chain amino acid transaminase 1)
- BCL2 (BCL2 apoptosis regulator)
- BCR (BCR activator of RhoGEF and GTPase)
- BTF3P11 (basic transcription factor 3 pseudogene 11)
- CALM3 (calmodulin 3)
- CAPN2 (calpain 2)
- CARHSP1 (calcium regulated heat stable protein 1)
- CAST (calpastatin)
- CCL5 (C-C motif chemokine ligand 5)
- CCND2 (cyclin D2)
- CCNF (cyclin F)
- CDC14A (cell division cycle 14A)
- CEP85 (centrosomal protein 85)
- COASY (Coenzyme A synthase)
- COBLL1 (cordon-bleu WH2 repeat protein like 1)
- CPE (carboxypeptidase E)
- CPEB1 (cytoplasmic polyadenylation element binding protein 1)
- CPLANE1 (ciliogenesis and planar polarity effector complex subunit 1)
- CTTN (cortactin)
- CYP1A1 (cytochrome P450 family 1 subfamily A member 1)
- DICER1 (dicer 1, ribonuclease III)
- DKC1 (dyskerin pseudouridine synthase 1)
- DOCK9 (dedicator of cytokinesis 9)
- DOHH (deoxyhypusine hydroxylase)
- DPP6 (dipeptidyl peptidase like 6)
- DRC4 (dynein regulatory complex subunit 4)
- EPHX2 (epoxide hydrolase 2)
- EXTL3 (exostosin like glycosyltransferase 3)
- F2R (coagulation factor II thrombin receptor)
- FBXO9 (F-box protein 9)
- FKBP4 (FKBP prolyl isomerase 4)
- FLNB (filamin B)
- FOLR1 (folate receptor alpha)
- FPGT (fucose-1-phosphate guanylyltransferase)
- GABPA (GA binding protein transcription factor subunit alpha)
- GABRE (gamma-aminobutyric acid type A receptor subunit epsilon)
- GAD1 (glutamate decarboxylase 1)
- GART (phosphoribosylglycinamide formyltransferase, phosphoribosylglycinamide synthetase, phosphoribosylaminoimidazole synthetase)
- GATA3 (GATA binding protein 3)
- GBP1 (guanylate binding protein 1)
- GH1 (growth hormone 1)
- GOLGB1 (golgin B1)
- GRAMD4 (GRAM domain containing 4)
- HCG4B (HLA complex group 4B)
- HGFAC (HGF activator)
- HMGCS1 (3-hydroxy-3-methylglutaryl-CoA synthase 1)
- HOXA10 (homeobox A10)
- IER3 (immediate early response 3)
- IFNA2 (interferon alpha 2)
- IGF2BP2 (insulin like growth factor 2 mRNA binding protein 2)
- INAVA (innate immunity activator)
- ITGB4 (integrin subunit beta 4)
- KIAA0319L (KIAA0319 like)
- LPGAT1 (lysophosphatidylglycerol acyltransferase 1)
- MICALL1 (MICAL like 1)
- MMP1 (matrix metallopeptidase 1)
- MRPL19 (mitochondrial ribosomal protein L19)
- NCK2 (NCK adaptor protein 2)
- NIPSNAP2 (nipsnap homolog 2)
- NPM1 (nucleophosmin 1)
- NRAS (NRAS proto-oncogene, GTPase)
- PAICS (phosphoribosylaminoimidazole carboxylase and phosphoribosylaminoimidazolesuccinocarboxamide synthase)
- PRKACA (protein kinase cAMP-activated catalytic subunit alpha)
- PTPRK (protein tyrosine phosphatase receptor type K)
- QTGAL (queuosine-tRNA galactosyltransferase)
- RBMS1 (RNA binding motif single stranded interacting protein 1)
- RXYLT1 (ribitol xylosyltransferase 1)
- SKIC2 (SKI2 subunit of superkiller complex)
- SLITRK2 (SLIT and NTRK like family member 2)
- SMARCC1 (SWI/SNF related BAF chromatin remodeling complex subunit C1)
- SMNDC1 (survival motor neuron domain containing 1)
- STX4 (syntaxin 4)
- TIMM9 (translocase of inner mitochondrial membrane 9)
- TMEM242 (transmembrane protein 242)
- TMEM267 (transmembrane protein 267)
- TNIP1 (TNFAIP3 interacting protein 1)
- TRAPPC13 (trafficking protein particle complex subunit 13)
- UBE2L6 (ubiquitin conjugating enzyme E2 L6)
- UBE3C (ubiquitin protein ligase E3C)
- VIPAS39 (VPS33B interacting protein, apical-basolateral polarity regulator, spe-39 homolog)
- ZMYM2 (zinc finger MYM-type containing 2)
- ZNF862 (zinc finger protein 862)

Set: CPC006 THP1 6H-cyt997-1.0
